Silenced gene: C12orf4
Species: Homo sapiens
Database: CM4AI KOLF21J CRISPRi Gene Perturbation Atlas, Harmonizome

Up-regulated genes (302):
ABHD15, ABHD6, ACD, ACOX2, ADARB2, ADTRP, AHNAK2, ALDH3A1, ALLC, ALPG, AMDHD1, APOA1, APOL6, ARMCX2, ASGR2, ATOSB, ATP6V0A1, AVPR1B, BGN, BHLHE40, BMP5, BMX, BRAT1, BTN1A1, C16orf78,
C17orf100, C19orf38, C4BPA, C9orf152, CA8, CACNG2, CACNG3, CAMK2B, CARD16, CARD8, CASKIN1, CCDC102A, CCDC154, CCR1, CD19, CDH17, CDH20, CDH22, CDHR4, CFAP126, CFAP276, CFAP61, CFAP99, CFB, CFHR3,
CHCHD5, CHRNB2, CIDEA, CIROP, CLCNKB, CLDN34, CNNM1, CNOT3, CNOT6L, CRISPLD1, CRYBA4, CST7, CSTL1, CTBS, CTRB1, CTXN2, CWC27, CXCL2, CYP3A43, DAGLA, DDC, DDX47, DIAPH2, DIRAS2, DKK1,
DLEU7, DPH1, DSG1, DTX3, DUSP15, DUSP9, EGR2, ELL3, ENTPD2, EXOSC5, FABP9, FAM107A, FAM151B, FAM186B, FAM234B, FAM240C, FBXO36, FGF20, FKBP10, FLYWCH1, FSHR, GASK1B, GGCT, GH2, GIPR,
GJB2, GLOD5, GOLGA6D, GOLGA6L4, GOLGA8O, GP1BA, GP1BB, GPR21, GRIN1, HBE1, HCST, HEPH, HLA-DQA1, HNRNPA1, HSD17B2, HTR3E, IFI16, IFI35, IL17C, INSM1, IQCB1, IRF5, ITPR2, JAML, KCNJ1,
KCNJ15, KCNK15, KCNK4, KCNN4, KCNT1, KCNU1, KCTD17, KIAA1755, KIF21A, KIF23, KLF1, KLHL30, KLK7, LBH, LCN1, LIPH, LIPJ, LMO4, LNX2, LOC114841035, LOC124903372, LOC124906010, LOXHD1, LPCAT3, LRRC15,
LRRC32, LRRC3C, LRRC61, LRRC63, LTB, LURAP1L, LYL1, MAGEA2, MAPRE2, MARCHF3, MCHR1, MEIS1, MESP1, MMADHC, MRS2, MS4A4A, MS4A6E, MSC, MUC5AC, MUC6, MYO1A, MYO7B, MYOM3, MYT1L, NBPF8,
NDRG1, NDUFB8, NOL8, NPPC, OCM, OR14A2, OR2A14, OR52H1, OSCAR, OVCH1, PAG1, PAX5, PAX7, PCDHA1, PCDHB11, PKP4, PLAAT2, PLAC9, PLCZ1, PLD6, PLEKHA2, PLOD2, PLPP4, PMP2, PRKCB,
PRR4, PRRT4, PRRX1, PRSS53, PSD, PSG9, PTGFR, PTGIR, PXT1, QRFP, RALGAPA1, RAMP3, RBMXL3, REC114, RELL1, REN, REPS1, REXO2, RGPD2, RGPD3, RIC8B, RIOK3, RNASE7, RNASE9, RND3,
ROPN1, RPS6KA2, RUNX3, S100Z, SCRT2, SELPLG, SEMG1, SERINC4, SFTPB, SGK3, SHC2, SHE, SLC13A1, SLC16A11, SLC17A7, SLC22A9, SLC25A48, SLC35G6, SLC39A5, SLC45A2, SLC46A2, SLC5A11, SMIM31, SORBS2, SORBS3,
SOX18, SPAM1, SPINK4, SPMAP1, STARD6, STIMATE, TAGAP, TBC1D3I, TBC1D3L, TBX3, TCAP, TCEAL9, TDRD3, TEX13C, TEX19, TG, TIMM22, TIMM8A, TMEM132D, TMEM156, TMEM184B, TMEM212, TMEM45B, TMEM69, TMEM86A,
TMIE, TMPRSS12, TNFSF15, TNFSF18, TPPP2, TRIM11, TRIM14, TSPAN2, TTLL8, TUBA4B, UBLCP1, UMOD, UPK3BL2, USP7, VAMP8, VCAM1, WDFY3, WNT2, ZACN, ZNF217, ZNF354A, ZNF396, ZNF418, ZNF580, ZNF773,
ZNF843, ZNF99
